Organism: Homo sapiens
Source: Enrichr library SysMyo Muscle Gene Sets
Set type: genes differentially expressed in disease samples or models against controls
Resource: http://sys-myo.rhcloud.com/

Down-regulated or lower (11):
- AC243547.3
- CCNG2 (cyclin G2)
- CEBPD (CCAAT enhancer binding protein delta)
- EGR1 (early growth response 1)
- MT1E (metallothionein 1E)
- MT1H (metallothionein 1H)
- MT1L (metallothionein 1L (pseudogene))
- MYC (MYC proto-oncogene, bHLH transcription factor)
- PDK4 (pyruvate dehydrogenase kinase 4)
- STAC (SH3 and cysteine rich domain)
- TXNIP (thioredoxin interacting protein)

Gene list: MGS51 Human bicep FSHD v ctl PMID 14519683
Study: PMID:14519683
